CPC010 HCC515 6H-stock1n-27488-10.0
Homo sapiens, Enrichr library LINCS L1000 Chem Pert

Set type: genes differentially expressed after treatment with a drug or compound
Resource: https://clue.io/

Up-regulated or higher (111):
- AASS (aminoadipate-semialdehyde synthase)
- ABCA1 (ATP binding cassette subfamily A member 1)
- ABCA4 (ATP binding cassette subfamily A member 4)
- ABCB6 (ATP binding cassette subfamily B member 6 (LAN blood group))
- ADARB1 (adenosine deaminase RNA specific B1)
- AK2 (adenylate kinase 2)
- ALG8 (ALG8 alpha-1,3-glucosyltransferase)
- AMZ2 (archaelysin family metallopeptidase 2)
- ANKRD12 (ankyrin repeat domain 12)
- ARL6IP1 (ARL6 interacting reticulophagy regulator 1)
- ATP11A (ATPase phospholipid transporting 11A)
- ATXN10 (ataxin 10)
- BATF (basic leucine zipper ATF-like transcription factor)
- BSPRY (B-box and SPRY domain containing)
- C5 (complement C5)
- CACNG4 (calcium voltage-gated channel auxiliary subunit gamma 4)
- CACNG5 (calcium voltage-gated channel auxiliary subunit gamma 5)
- CAPN10 (calpain 10)
- CAPRIN1 (cell cycle associated protein 1)
- CBLB (Cbl proto-oncogene B)
- CCHCR1 (coiled-coil alpha-helical rod protein 1)
- CCKAR (cholecystokinin A receptor)
- CCL25 (C-C motif chemokine ligand 25)
- CD40 (CD40 molecule)
- CD44 (CD44 molecule (IN blood group))
- CD81 (CD81 molecule)
- CDC14A (cell division cycle 14A)
- CEP76 (centrosomal protein 76)
- CLN3 (CLN3 lysosomal/endosomal transmembrane protein, battenin)
- COPZ2 (coat protein complex I subunit zeta 2)
- CPD (carboxypeptidase D)
- CRBN (cereblon)
- CREB3L1 (cAMP responsive element binding protein 3 like 1)
- DDX18 (DEAD-box helicase 18)
- DECR2 (2,4-dienoyl-CoA reductase 2)
- DEXI (Dexi homolog)
- DGCR11 (DiGeorge syndrome critical region gene 11)
- DICER1 (dicer 1, ribonuclease III)
- DPM2 (dolichyl-phosphate mannosyltransferase subunit 2, regulatory)
- DSG2 (desmoglein 2)
- DTL (denticleless E3 ubiquitin protein ligase adapter)
- DTNA (dystrobrevin alpha)
- DUSP5 (dual specificity phosphatase 5)
- DVL1 (dishevelled segment polarity protein 1)
- EMC7 (ER membrane protein complex subunit 7)
- EP300 (EP300 lysine acetyltransferase)
- FBXL12 (F-box and leucine rich repeat protein 12)
- FLJ42627 (uncharacterized LOC645644)
- FOXC2 (forkhead box C2)
- FZD3 (frizzled class receptor 3)
- GCLC (glutamate-cysteine ligase catalytic subunit)
- GLP2R (glucagon like peptide 2 receptor)
- GPR22 (G protein-coupled receptor 22)
- HAVCR1 (hepatitis A virus cellular receptor 1)
- HEMK1 (HemK methyltransferase 1, mitochondrial release factors N(5)-glutamine)
- HLTF (helicase like transcription factor)
- HNF4G (hepatocyte nuclear factor 4 gamma)
- HOMER2 (homer scaffold protein 2)
- HSP90B1 (heat shock protein 90 beta family member 1)
- HSPB6 (heat shock protein family B (small) member 6)
- HSPH1 (heat shock protein family H (Hsp110) member 1)
- HUS1 (HUS1 checkpoint clamp component)
- IFT122 (intraflagellar transport 122)
- IFT81 (intraflagellar transport 81)
- IGHM (immunoglobulin heavy constant mu)
- INF2 (inverted formin 2)
- ING1 (inhibitor of growth family member 1)
- ITCH (itchy E3 ubiquitin protein ligase)
- JPT2 (Jupiter microtubule associated homolog 2)
- KCNMA1 (potassium calcium-activated channel subfamily M alpha 1)
- KLHL21 (kelch like family member 21)
- LAP3 (leucine aminopeptidase 3)
- LMO4 (LIM domain only 4)
- MAP2K2 (mitogen-activated protein kinase kinase 2)
- MEIS3P1 (Meis homeobox 3 pseudogene 1)
- MELK (maternal embryonic leucine zipper kinase)
- MTMR7 (myotubularin related protein 7)
- NBR1 (NBR1 autophagy cargo receptor)
- NCR3 (natural cytotoxicity triggering receptor 3)
- NPEPL1 (aminopeptidase like 1)
- NREP (neuronal regeneration related protein)
- NRXN2 (neurexin 2)
- PAX4 (paired box 4)
- PDGFRA (platelet derived growth factor receptor alpha)
- PHGDH (phosphoglycerate dehydrogenase)
- PHKB (phosphorylase kinase regulatory subunit beta)
- PKLR (pyruvate kinase L/R)
- PLCE1 (phospholipase C epsilon 1)
- POLD4 (DNA polymerase delta 4, accessory subunit)
- PPCDC (phosphopantothenoylcysteine decarboxylase)
- PTK2B (protein tyrosine kinase 2 beta)
- PTN (pleiotrophin)
- REEP4 (receptor accessory protein 4)
- RHOV (ras homolog family member V)
- RITA1 (RBPJ interacting and tubulin associated 1)
- RPA1 (replication protein A1)
- RREB1 (ras responsive element binding protein 1)
- SMYD3 (SET and MYND domain containing 3)
- SUB1 (SUB1 regulator of transcription)
- SYNGR3 (synaptogyrin 3)
- TADA3 (transcriptional adaptor 3)
- TANK (TRAF family member associated NFKB activator)
- TBC1D1 (TBC1 domain family member 1)
- TLCD3A (TLC domain containing 3A)
- TMEM258 (transmembrane protein 258)
- TRIM13 (tripartite motif containing 13)
- UMPS (uridine monophosphate synthetase)
- UTP14A (UTP14A small subunit processome component)
- ZNF329 (zinc finger protein 329)
- ZNF586 (zinc finger protein 586)
- ZNF592 (zinc finger protein 592)

Down-regulated or lower (88):
- ACAT1 (acetyl-CoA acetyltransferase 1)
- ACOT7 (acyl-CoA thioesterase 7)
- ACSBG1 (acyl-CoA synthetase bubblegum family member 1)
- ADI1 (acireductone dioxygenase 1)
- AKR1C1 (aldo-keto reductase family 1 member C1)
- ALDH6A1 (aldehyde dehydrogenase 6 family member A1)
- ALDH7A1 (aldehyde dehydrogenase 7 family member A1)
- ANO10 (anoctamin 10)
- AOAH (acyloxyacyl hydrolase)
- API5 (apoptosis inhibitor 5)
- APOOL (apolipoprotein O like)
- APRT (adenine phosphoribosyltransferase)
- ARHGAP33 (Rho GTPase activating protein 33)
- ATF7IP (activating transcription factor 7 interacting protein)
- ATP6V1D (ATPase H+ transporting V1 subunit D)
- AURKA (aurora kinase A)
- BABAM2 (BRISC and BRCA1 A complex member 2)
- BCAT2 (branched chain amino acid transaminase 2)
- BCL7A (BAF chromatin remodeling complex subunit BCL7A)
- BLNK (B cell linker)
- BLOC1S1 (biogenesis of lysosomal organelles complex 1 subunit 1)
- BNIP3L (BCL2 interacting protein 3 like)
- BTC (betacellulin)
- CAPNS1 (calpain small subunit 1)
- CAPRIN1 (cell cycle associated protein 1)
- CASP10 (caspase 10)
- CCDC33 (coiled-coil domain containing 33)
- CCN2 (cellular communication network factor 2)
- CCT3 (chaperonin containing TCP1 subunit 3)
- CD55 (CD55 molecule (Cromer blood group))
- CDC42 (cell division cycle 42)
- CDC42BPA (CDC42 binding protein kinase alpha)
- CEBPE (CCAAT enhancer binding protein epsilon)
- CHST3 (carbohydrate sulfotransferase 3)
- CLOCK (clock circadian regulator)
- COL18A1 (collagen type XVIII alpha 1 chain)
- COL8A1 (collagen type VIII alpha 1 chain)
- CPNE6 (copine 6)
- CREBBP (CREB binding lysine acetyltransferase)
- CRLF1 (cytokine receptor like factor 1)
- CSNK2A1 (casein kinase 2 alpha 1)
- CSPG4 (chondroitin sulfate proteoglycan 4)
- CTSE (cathepsin E)
- CUL5 (cullin 5)
- CXCR3 (C-X-C motif chemokine receptor 3)
- CYP2A7 (cytochrome P450 family 2 subfamily A member 7)
- DAXX (death domain associated protein)
- DCPS (decapping enzyme, scavenger)
- DDR2 (discoidin domain receptor tyrosine kinase 2)
- DEPDC5 (DEP domain containing 5, GATOR1 subcomplex subunit)
- DHRS2 (dehydrogenase/reductase 2)
- DNAJB12 (DnaJ heat shock protein family (Hsp40) member B12)
- DYNLL1 (dynein light chain LC8-type 1)
- EGFR (epidermal growth factor receptor)
- EID1 (EP300 interacting inhibitor of differentiation 1)
- EIF5A (eukaryotic translation initiation factor 5A)
- EPB41L1 (erythrocyte membrane protein band 4.1 like 1)
- ERLIN2 (ER lipid raft associated 2)
- ETV5 (ETS variant transcription factor 5)
- FAM13A (family with sequence similarity 13 member A)
- FANCI (FA complementation group I)
- FUT9 (fucosyltransferase 9)
- GCAT (glycine C-acetyltransferase)
- GFPT1 (glutamine--fructose-6-phosphate transaminase 1)
- GSTZ1 (glutathione S-transferase zeta 1)
- GYG2 (glycogenin 2)
- HBB (hemoglobin subunit beta)
- HESX1 (HESX homeobox 1)
- ID4 (inhibitor of DNA binding 4)
- INPP1 (inositol polyphosphate-1-phosphatase)
- IPO9 (importin 9)
- JMJD6 (jumonji domain containing 6, arginine demethylase and lysine hydroxylase)
- KIF3B (kinesin family member 3B)
- KLF9 (KLF transcription factor 9)
- KRAS (KRas proto-oncogene, GTPase)
- MTCL1 (microtubule crosslinking factor 1)
- NTRK2 (neurotrophic receptor tyrosine kinase 2)
- PGRMC1 (progesterone receptor membrane component 1)
- RAB31 (RAB31, member RAS oncogene family)
- RRN3 (RNA polymerase I transcription factor RRN3)
- SEC61A2 (SEC61 translocon subunit alpha 2)
- SNTB2 (syntrophin beta 2)
- STAT5B (signal transducer and activator of transcription 5B)
- TEP1 (telomerase associated protein 1)
- ZNF821 (zinc finger protein 821)
- ZNF83 (zinc finger protein 83)
- ZNF862 (zinc finger protein 862)
- ZNF91 (zinc finger protein 91)
